Organism: Homo sapiens
Source: Harmonizome dataset LINCS L1000 CMAP Signatures of Differentially Expressed Genes for Small Molecules
Set type: small molecule perturbation
Association: gene-small molecule associations by differential expression of gene following small molecule perturbation
Measurement: gene expression by L1000 assay

Increased expression (73):
- 1060P11.3
- ABCA8 (ATP binding cassette subfamily A member 8)
- ARHGEF2 (Rho/Rac guanine nucleotide exchange factor 2)
- ASNS (asparagine synthetase (glutamine-hydrolyzing))
- BAG3 (BAG cochaperone 3)
- CD55 (CD55 molecule (Cromer blood group))
- CDKN1A (cyclin dependent kinase inhibitor 1A)
- CFB (complement factor B)
- CFD (complement factor D)
- CHEK2 (checkpoint kinase 2)
- CISH (cytokine inducible SH2 containing protein)
- CLDN3 (claudin 3)
- CLDN7 (claudin 7)
- CTSL (cathepsin L)
- CXCL8 (C-X-C motif chemokine ligand 8)
- DNAJB1 (DnaJ heat shock protein family (Hsp40) member B1)
- DNAJB4 (DnaJ heat shock protein family (Hsp40) member B4)
- EML3 (EMAP like 3)
- EPB41L3 (erythrocyte membrane protein band 4.1 like 3)
- FUT8 (fucosyltransferase 8)
- GALNT12 (polypeptide N-acetylgalactosaminyltransferase 12)
- GSE1 (Gse1 coiled-coil protein)
- H2BC8 (H2B clustered histone 8)
- HCAR3 (hydroxycarboxylic acid receptor 3)
- HMOX1 (heme oxygenase 1)
- HSPA1A (heat shock protein family A (Hsp70) member 1A)
- HSPA6 (heat shock protein family A (Hsp70) member 6)
- HSPH1 (heat shock protein family H (Hsp110) member 1)
- ICAM1 (intercellular adhesion molecule 1)
- IGFBP2 (insulin like growth factor binding protein 2)
- IL1R1 (interleukin 1 receptor type 1)
- IL6 (interleukin 6)
- ISG20 (interferon stimulated exonuclease gene 20)
- JUN (Jun proto-oncogene, AP-1 transcription factor subunit)
- KCNJ2 (potassium inwardly rectifying channel subfamily J member 2)
- KRT19 (keratin 19)
- LGR5 (leucine rich repeat containing G protein-coupled receptor 5)
- MAN1A1 (mannosidase alpha class 1A member 1)
- MAP1LC3B (microtubule associated protein 1 light chain 3 beta)
- MLPH (melanophilin)
- MME (membrane metalloendopeptidase)
- MMP1 (matrix metallopeptidase 1)
- MMP12 (matrix metallopeptidase 12)
- MMP3 (matrix metallopeptidase 3)
- MPZL1 (myelin protein zero like 1)
- MT1M (metallothionein 1M)
- MYC (MYC proto-oncogene, bHLH transcription factor)
- NID2 (nidogen 2)
- PAPSS2 (3'-phosphoadenosine 5'-phosphosulfate synthase 2)
- PDGFRL (platelet derived growth factor receptor like)
- PLA2G2A (phospholipase A2 group IIA)
- PLAU (plasminogen activator, urokinase)
- PPP1R15A (protein phosphatase 1 regulatory subunit 15A)
- RGS4 (regulator of G protein signaling 4)
- S100A9 (S100 calcium binding protein A9)
- SAT1 (spermidine/spermine N1-acetyltransferase 1)
- SELENBP1 (selenium binding protein 1)
- SFN (stratifin)
- SFRP4 (secreted frizzled related protein 4)
- SLC2A3 (solute carrier family 2 member 3)
- SLC7A11 (solute carrier family 7 member 11)
- SPINT2 (serine peptidase inhibitor, Kunitz type 2)
- SST (somatostatin)
- STC1 (stanniocalcin 1)
- TFPI (tissue factor pathway inhibitor)
- TMEM176B (transmembrane protein 176B)
- TXNRD1 (thioredoxin reductase 1)
- TYMP (thymidine phosphorylase)
- UCHL1 (ubiquitin C-terminal hydrolase L1)
- XBP1 (X-box binding protein 1)
- XIST (X inactive specific transcript)
- ZFP36 (ZFP36 zinc finger CCCH-type)
- ZNF274 (zinc finger protein 274)

Decreased expression (67):
- FEZ1 (fasciculation and elongation protein zeta 1)
- IGFBP7 (insulin like growth factor binding protein 7)
- PLCB4 (phospholipase C beta 4)
- CDC25B (cell division cycle 25B)
- TM4SF1 (transmembrane 4 L six family member 1)
- KRT7 (keratin 7)
- SMAD3 (SMAD family member 3)
- PLK1 (polo like kinase 1)
- SOBP (sine oculis binding protein homolog)
- IGFBP3 (insulin like growth factor binding protein 3)
- ACP6 (acid phosphatase 6, lysophosphatidic)
- TRIM9 (tripartite motif containing 9)
- ZIC1 (Zic family zinc finger 1)
- PTHLH (parathyroid hormone like hormone)
- BEX1 (brain expressed X-linked 1)
- UBE3C (ubiquitin protein ligase E3C)
- UPK1B (uroplakin 1B)
- MGLL (monoglyceride lipase)
- KIF20A (kinesin family member 20A)
- SERPINE2 (serpin family E member 2)
- IFI44 (interferon induced protein 44)
- CTDSPL (CTD small phosphatase like)
- SNHG14 (small nucleolar RNA host gene 14)
- CALD1 (caldesmon 1)
- ADARB1 (adenosine deaminase RNA specific B1)
- KRT17 (keratin 17)
- COG2 (component of oligomeric golgi complex 2)
- CCND1 (cyclin D1)
- PNMA2 (PNMA family member 2)
- BMI1 (BMI1 proto-oncogene, polycomb ring finger)
- BAD (BCL2 associated agonist of cell death)
- MAGEA3 (MAGE family member A3)
- TIPARP (TCDD inducible poly(ADP-ribose) polymerase)
- SORBS3 (sorbin and SH3 domain containing 3)
- NFIB (nuclear factor I B)
- RRP12 (ribosomal RNA processing 12 homolog)
- MAGEA6 (MAGE family member A6)
- DKK3 (dickkopf Wnt signaling pathway inhibitor 3)
- CA12 (carbonic anhydrase 12)
- ENOPH1 (enolase-phosphatase 1)
- LMNA (lamin A/C)
- FABP7 (fatty acid binding protein 7)
- TOB1 (transducer of ERBB2, 1)
- ITGAV (integrin subunit alpha V)
- SNX7 (sorting nexin 7)
- LUC7L3 (LUC7 like 3 pre-mRNA splicing factor)
- GATM (glycine amidinotransferase)
- CEMIP2 (cell migration inducing hyaluronidase 2)
- PDGFC (platelet derived growth factor C)
- PEG10 (paternally expressed 10)
- HOPX (HOP homeobox)
- DDX3Y (DEAD-box helicase 3 Y-linked)
- MTSS1 (MTSS I-BAR domain containing 1)
- IFI44L (interferon induced protein 44 like)
- SQLE (squalene epoxidase)
- PODXL (podocalyxin like)
- C2CD5 (C2 calcium dependent domain containing 5)
- MARCKS (myristoylated alanine rich protein kinase C substrate)
- IFI6 (interferon alpha inducible protein 6)
- SPARC (secreted protein acidic and cysteine rich)
- CCNF (cyclin F)
- FXYD2 (FXYD domain containing ion transport regulator 2)
- RBM34 (RNA binding motif protein 34)
- GNL3 (G protein nucleolar 3)
- AGT (angiotensinogen)
- HPGD (15-hydroxyprostaglandin dehydrogenase)
- GPM6A (glycoprotein M6A)

Gene set: BRD-K82732294_-666_A375_6.0_h_10.0_um
